Organism: Homo sapiens
Source: Enrichr library L1000 Kinase and GPCR Perturbations
Set type: genes differentially expressed after knockdown, knockout, mutation or overexpression of the named gene
Resource: https://clue.io/

Up-regulated or higher (300):
SLC27A5, SLC25A42, PPM1G, NOX3, YRDC, SAA3P, CPLX2, OR2F2, INHA, SETDB1, TSNAX, ZNF839, IQCE, BLK, EXOSC4, H2AC15, FOXD3, TREML2, LINC00260, KLHL26, TADA3, TNFSF15, LINC03124, CRYBB1, ANKRD1,
SIGLEC7, FOXL1, TBX6, SEC14L4, STAB2, H4C7, SERGEF, FEZF2, PUS1, ZNF787, FBXL8, PIK3R2, ZC3H15, FAM224A, BAAT, DDC, SLC16A3, NEDD8, AKAP11, ACKR4, PCDHA5, OR7C1, CDKN1B, SCGB1D1, GPATCH4,
MAGIX, HUNK, RRP9, KCNMB2, GHSR, NR2C2, SIX1, SYT12, OR2J2, PRMT3, LINC00588, HMGB3P1, KAZN, SARDH, AIFM1, PCDH11X, TLE6, GFRA3, MMACHC, DPH5, TRAPPC12, ZNF492, HCN4, NOL7, PHF20L1,
RGS7, DOC2A, PHF24, DBF4B, CRTAM, MCF2L-AS1, ZNF654, HTR7P1, RPL13, DDN, SP3P, ZNF276, KRI1, SPAG6, TRIM33, TRADD, SPART, CDX4, GARNL3, BAIAP3, SIGLEC8, PDK2, AFDN-DT, TARS2, FAM174C,
NAG18, PUF60, TMEM115, ATXN2, TIMM8A, SMAD6, PTPRJ, MAPK8IP1, KCNJ5, SOHLH2, RPL18, INKA2, AATF, C5AR2, NPVF, BNIP3, TNFRSF13B, GFOD2, HEXA-AS1, RBMXL2, ABHD18, CPOX, C1GALT1C1, MAGEB3, ATG4B,
SLC4A5, MLF1, NDUFAF4, GDF2, OPN1SW, CSF1, TMEM238L, LINC00115, PLEKHH3, CYP46A1, TAF7L, PLCH2, TSGA10, DNAAF8, EPHB4, TAOK1, ZNF391, FCAR, MGC4859, ZNF646, MINDY3, MSMB, BRD8, APOC4, NEFH,
INSIG1, ADGB, CHPF2, RNF2, MYH15, MAL, ATXN3L, TM2D1, PDE10A, GTPBP10, PREX2, RAD21L1, NGRN, FGF8, HTR6, OR51E2, CDKL1, ZSCAN12, DNASE1L3, SLC28A3, ZNF692, PAPOLB, ENTPD2, NAGLU, HES2,
NHLRC2, SNTG2, CRYBA4, YY1AP1, SLC26A2, STAU2, BAIAP2, GUK1, LPAL2, OGA, CCR9, BPNT1, CNTNAP3B, FETUB, APCS, NPHP4, H4C13, FABP2, SLC25A28, OBP2A, BTF3P11, GRID2, UBE2K, EML3, APPL1,
CREB3L1, SNX3, IFNA8, MYO7A, FRMPD1, LOC100130354, GPR135, MROH9, FOXA2, CYP4F11, GRIK4, PURG, RXFP3, CATR1, EFNB1, GCM2, MYO7B, ADRA1A, SLC25A23, KRT8, DYSF, LAMP2, ZPR1P1, CANT1, NPHP1,
NUDT7, LSP1, NUDT3, STMN3, OR7E87P, VHL, RYR2, DR1, KNL1, CFAP46, C14ORF56, USP22, H2BC15, CDYL, GNGT1, ZBED2, CBX8, POLR2K, EOLA1, PDHB, SLC13A2, NOP16, SIRT5, FSTL4, DRD2,
LOC57399, HOXA7, SHH, PBX2, PADI4, OPRD1, ZNF335, RPS6KB2, DUSP7, UTP14C, MAP2K5, PITPNB, CCDC144A, KCNA10, HR44, DGCR6L, EXOSC1, GABRA4, RFXAP, GLE1, ZNF292, SNAPC3, BPESC1, MGC13053, MOS,
SMPD3, AKR7A2, SPEF1, DRC3, RORB, CDH12, PARG, AIP, PLA2G2F, RNF32, MMP25, EXTL1, RBM12B, HNF4A, NDUFS7, CARS2, ALPK1, GUCY1B2, NOS3, H1-3, ZBP1, PPEF2, WNT2B, ADAM15, ECSIT

Down-regulated or lower (300):
ACRV1, ACSBG2, ACVR2A, ADAM22, ADAM3A, ADAMTSL4, ADGRA2, AGFG1, ALMS1, ALOX12, AMOT, ANK2, ANKRD34C, ANKRD55, ANP32CP, APOOL, ARID3B, ARMCX6, ARR3, ASH2L, ASMT, ATF7, BAMBI, BLCAP, BRD7P3,
BTG4, BTN2A3P, C22orf46P, C2orf68, C2orf72, CABYR, CALM2, CASR, CBLN1, CDC20, CDC25A, CDK10, CDK11A, CDK13, CEBPZ, CEP85, CFAP74, CHRNA3, CLASP1, CLEC11A, CLEC1A, CLIC1, CLTA, CNTLN, CPN2,
CPS1-IT1, CTAGE1, CYP11B2, CYREN, DCAF15, DCAF7, DCC, DCLK2, DEGS1, DENND5B, DGCR11, DHFR, DIO3, DLG1, DNAJC11, DNASE1, DNPEP, DPP8, DUOX1, E2F1, EFEMP1, EIF3A, ENTREP3, EPM2A, ESF1,
EYA3, FADS3, FAM13C, FKBP15, FOXJ2, FUBP1, FYCO1, GARRE1, GDAP2, GFRA4, GNA11, GOLGA2P5, GOSR2, GPD2, GRIA4, GRIN2B, GSTCD, GTF3C2, GTF3C5, H2AX, HADHA, HCG9, HDGF, HERC4, HIF3A,
HMMR, HNRNPUL2, HSD17B12, HSD3B2, HSPA5, HTR1A, HTR1D, IFNA10, IFNA17, IFNA6, IKZF1, ILK, INPP5B, IQSEC3, ITSN2, KANK1, KCNA4, KCNJ14, KIAA0408, KIF15, KIFC3, KLF7, KLHL36, KRT24, KRT76,
KRT84, LCOR, LENEP, LGALS14, LIMA1, LINC00574, LMAN2L, LMBR1L, LMNB1, LOC100129648, LOC100130741, LOC79999, LOXL3, MAP3K9, MAP6D1, MAP7D3, MAPK8, MAT2A, MBD3, MCM2, MCM3, MED14, MED20, MET, MIF,
MKS1, MPP2, MTMR7, MUL1, MYD88, MYH9, MYO19, NAB1, NASP, NCKAP1L, NEDD4, NEK1, NF2, NFATC2IP, NHERF4, NMBR, NMT1, NMT2, NPDC1, NPHS2, NPIPB3, NSD2, NSL1, NUDCD3, NUP107,
NUP188, NUP85, NYX, OR12D2, OR2B2, OR2S2, OR5I1, PAH, PAK4, PCBP1, PCDHGB6, PCSK5, PDK3, PDS5A, PDXDC1, PFKFB2, PHF7, PHKA2, PHTF2, PLAC4, PLEKHM2, PLK4, PPP1R17, PPP1R8, PPP2R1B,
PPP2R5E, PPP4R4, PPP6R1, PRAMEF12, PRKG2, PRO2012, PRPH2, PSG7, PTPN9, PVT1, RAB3GAP2, RAB5B, RABL6, RAD51, RALY, RBM12, RBM42, RDH8, RGSL1, RIPPLY3, RPA1, RPL22, RPS24, RPS3A, RPS6KC1,
RRM1, RRN3P1, RTN4, SAMD4A, SCAND2P, SCARB1, SCYL2, SEMA4G, SIGLEC6, SIK2, SLC12A4, SLC43A3, SLC5A2, SLC6A20, SLIT3, SMG6, SMURF1, SNRPF, SORBS3, SPAST, STARD8, SUCLG1, SUMO4, TAF13, TAF1A,
TAF5, TAF6L, TAOK3, TAS2R1, TAS2R13, TAS2R14, TAS2R16, TATDN2, TBC1D10B, TCEAL4, TCF7, TEX28, TFDP3, TLR8, TMEM97, TNFSF12, TNKS, TNS3, TOR1A, TOR1B, TPP2, TREH, TRIM21, TRIM9, TRPC7,
TSBP1, TSHR, TTTY14, TUBGCP3, TUFT1, U2SURP, USP33, WDR4, WDR48, WDR77, XCR1, XPNPEP2, YOD1, YTHDC1, ZFAND3, ZFR2, ZMIZ1, ZMYM4, ZNF253, ZNF3, ZNF423, ZNF442, ZNF484, ZNF507, ZSCAN2

Gene set: LPAR5 knockdown 96h MCF7
